Organism: Homo sapiens
Source: Harmonizome dataset Tahoe Therapeutics Tahoe 100M Perturbation Atlas
Set type: drug perturbation
Association: gene-drug perturbation associations by differential expression of gene following drug perturbation
Measurement: gene expression by RNA-seq

Increased expression (100):
- AKAP12 (A-kinase anchoring protein 12)
- GAPDH (glyceraldehyde-3-phosphate dehydrogenase)
- VIM (vimentin)
- STC1 (stanniocalcin 1)
- LOX (lysyl oxidase)
- GRB10 (growth factor receptor bound protein 10)
- PDE4D (phosphodiesterase 4D)
- IGFBP3 (insulin like growth factor binding protein 3)
- TIMP1 (TIMP metallopeptidase inhibitor 1)
- LRRFIP1 (LRR binding FLII interacting protein 1)
- PHLDA1 (pleckstrin homology like domain family A member 1)
- CAMK1D (calcium/calmodulin dependent protein kinase ID)
- ABCA1 (ATP binding cassette subfamily A member 1)
- CDCP1 (CUB domain containing protein 1)
- FTH1 (ferritin heavy chain 1)
- ZEB2 (zinc finger E-box binding homeobox 2)
- TMSB10 (thymosin beta 10)
- FN1 (fibronectin 1)
- MEF2A (myocyte enhancer factor 2A)
- ITPR1 (inositol 1,4,5-trisphosphate receptor type 1)
- PITPNC1 (phosphatidylinositol transfer protein cytoplasmic 1)
- CD55 (CD55 molecule (Cromer blood group))
- ELL2 (elongation factor for RNA polymerase II 2)
- NDRG1 (N-myc downstream regulated 1)
- SNX9 (sorting nexin 9)
- BTG1 (BTG anti-proliferation factor 1)
- RAB27B (RAB27B, member RAS oncogene family)
- ITGA2 (integrin subunit alpha 2)
- ANGPTL4 (angiopoietin like 4)
- IL1B (interleukin 1 beta)
- CA12 (carbonic anhydrase 12)
- MTSS1 (MTSS I-BAR domain containing 1)
- PFKFB3 (6-phosphofructo-2-kinase/fructose-2,6-biphosphatase 3)
- BHLHE40 (basic helix-loop-helix family member e40)
- TM4SF1 (transmembrane 4 L six family member 1)
- ARHGAP5 (Rho GTPase activating protein 5)
- TFPI2 (tissue factor pathway inhibitor 2)
- RAI14 (retinoic acid induced 14)
- ZMYND8 (zinc finger MYND-type containing 8)
- CD44 (CD44 molecule (IN blood group))
- S100A6 (S100 calcium binding protein A6)
- HAS2 (hyaluronan synthase 2)
- PYGL (glycogen phosphorylase L)
- SERPINE2 (serpin family E member 2)
- H1-0 (H1.0 linker histone)
- DOCK5 (dedicator of cytokinesis 5)
- LTBP1 (latent transforming growth factor beta binding protein 1)
- AMPD3 (adenosine monophosphate deaminase 3)
- APBB2 (amyloid beta precursor protein binding family B member 2)
- SCD (stearoyl-CoA desaturase)
- IFI6 (interferon alpha inducible protein 6)
- ESYT2 (extended synaptotagmin 2)
- FAM107B (family with sequence similarity 107 member B)
- ARL4C (ARF like GTPase 4C)
- BNIP3L (BCL2 interacting protein 3 like)
- PLOD2 (procollagen-lysine,2-oxoglutarate 5-dioxygenase 2)
- ENO1 (enolase 1)
- ATP2B1 (ATPase plasma membrane Ca2+ transporting 1)
- RND3 (Rho family GTPase 3)
- OSMR (oncostatin M receptor)
- RPS27 (ribosomal protein S27)
- LHFPL2 (LHFPL tetraspan subfamily member 2)
- TPT1 (tumor protein, translationally-controlled 1)
- GPAT3 (glycerol-3-phosphate acyltransferase 3)
- PTPN12 (protein tyrosine phosphatase non-receptor type 12)
- CLMP (CXADR like cell adhesion molecule)
- NFATC2 (nuclear factor of activated T cells 2)
- NR3C1 (nuclear receptor subfamily 3 group C member 1)
- FTL (ferritin light chain)
- MYADM (myeloid associated differentiation marker)
- RPS6KA3 (ribosomal protein S6 kinase A3)
- PAG1 (phosphoprotein membrane anchor with glycosphingolipid microdomains 1)
- LDHA (lactate dehydrogenase A)
- KMT2E (lysine methyltransferase 2E (inactive))
- B2M (beta-2-microglobulin)
- ITGB3 (integrin subunit beta 3)
- FOSL1 (FOS like 1, AP-1 transcription factor subunit)
- LRRC8C (leucine rich repeat containing 8 VRAC subunit C)
- MSRB3 (methionine sulfoxide reductase B3)
- S100A10 (S100 calcium binding protein A10)
- DPYSL3 (dihydropyrimidinase like 3)
- GPCPD1 (glycerophosphocholine phosphodiesterase 1)
- KRT19 (keratin 19)
- BMERB1 (bMERB domain containing 1)
- ADM (adrenomedullin)
- NPAS2 (neuronal PAS domain protein 2)
- TGM2 (transglutaminase 2)
- RPL31 (ribosomal protein L31)
- ERO1A (endoplasmic reticulum oxidoreductase 1 alpha)
- RUNX2 (RUNX family transcription factor 2)
- EIF1 (eukaryotic translation initiation factor 1)
- TMEM165 (transmembrane protein 165)
- CHD1L (chromodomain helicase DNA binding protein 1 like)
- TINAGL1 (tubulointerstitial nephritis antigen like 1)
- PGK1 (phosphoglycerate kinase 1)
- FAM13A (family with sequence similarity 13 member A)
- ANKRD28 (ankyrin repeat domain 28)
- ZFP36L1 (ZFP36 like 1 zinc finger CCCH-type)
- PLIN2 (perilipin 2)
- TNS1 (tensin 1)

Decreased expression (100):
HSP90B1, HSPA5, HMGA2, RBM39, RBMS3, MYC, AADAC, HDLBP, PRELID2, NEDD4L, GLCCI1, PCBP2, NCOA7, RICTOR, USP34, TFPI, GPC6, ANKRD17, MAP4K4, FNDC3B, EXT1, HIF1A, HIVEP2, INTS6, ZSWIM6,
NABP1, CDH2, HNRNPA2B1, OGA, ATXN1, GOLGA4, ERBIN, LMAN1, DYNC1H1, HERC4, CANX, GPHN, NIPBL, ZNF804A, COG5, PDLIM5, KMT2C, EGFR, IMMP2L, SLC4A7, DCBLD2, PPFIBP1, SAMD4A, COPA, MBD5,
DSCAM, PARD3, BIRC6, PABPC1, ABL2, ZFAND3, ZNF638, SP100, TAS2R14, HNRNPA1, UMAD1, SERPINE1, MYOF, BRIP1, EEF2, VCL, USP53, KDM3A, CLTC, ASCC3, SRP54, FBXL13, ARIH1, ZCCHC7, TRA2A,
KYNU, CTNND1, MED13, BLZF1, SYT1, MYH9, STRN3, MORF4L2, WDPCP, NF1, COL12A1, SPAG9, MYO10, TAF1D, EIF3B, EPS8, PRRC2C, RAD51B, ALCAM, GLS2, USP15, TMEM263, PUM2, MEIS2, HNRNPC

Gene set: Hexylresorcinol_NCI-H1792
Hexylresorcinol perturbation in NCI-H1792 cell line (Tahoe Therapeutics)
